# BRD-K03829970_-666_MCF7_6.0_h_10.0_um

Organism: Homo sapiens
Source: Harmonizome dataset LINCS L1000 CMAP Signatures of Differentially Expressed Genes for Small Molecules
Set type: small molecule perturbation
Association: gene-small molecule associations by differential expression of gene following small molecule perturbation
Measurement: gene expression by L1000 assay

Increased expression (67):
1060P11.3, ALCAM, ALDH1A3, APPBP2, ATF3, ATP11B, CDH6, CFB, CHN2, CLIC5, COL11A1, COL1A2, CXCR4, CYP3A5, DDX3Y, DPYSL3, DUSP10, EIF1AY, EPYC, FABP7, FHL1, GADD45B, GJA1, GPM6A, GRB10,
GSTA1, H2AZ2, HLA-B, HLA-C, HLA-F, HMGCS2, IFITM3, KDM5D, LAMP3, LAPTM5, LOX, MAGEA3, MAGEA6, MLF1, MSN, NR4A2, NTS, P3H2, PCK1, PDZK1IP1, PODXL, PXDN, RBM38, RGCC, RMND5A,
RUNX3, SERPINE2, SH3BGR, SLC16A3, SLC1A1, SLC4A4, SLC6A8, SPON1, SRGN, TGFBI, THY1, TMEM158, TMEM45A, TMEM47, TNFSF10, USP9Y, VIM

Decreased expression (64):
- AGR2 (anterior gradient 2, protein disulphide isomerase family member)
- AKR1C1 (aldo-keto reductase family 1 member C1)
- AKR1C2 (aldo-keto reductase family 1 member C2)
- ARID1A (AT-rich interaction domain 1A)
- BAMBI (BMP and activin membrane bound inhibitor)
- CANT1 (calcium activated nucleotidase 1)
- CCNF (cyclin F)
- CDCA4 (cell division cycle associated 4)
- CDKN1B (cyclin dependent kinase inhibitor 1B)
- CEBPZ (CCAAT enhancer binding protein zeta)
- COL14A1 (collagen type XIV alpha 1 chain)
- DLC1 (DLC1 Rho GTPase activating protein)
- EIF5 (eukaryotic translation initiation factor 5)
- ESR1 (estrogen receptor 1)
- EXOSC4 (exosome component 4)
- FHL2 (four and a half LIM domains 2)
- GABPB1 (GA binding protein transcription factor subunit beta 1)
- GALNT6 (polypeptide N-acetylgalactosaminyltransferase 6)
- GATA3 (GATA binding protein 3)
- GNL3 (G protein nucleolar 3)
- HNRNPD (heterogeneous nuclear ribonucleoprotein D)
- HNRNPDL (heterogeneous nuclear ribonucleoprotein D like)
- HOXA5 (homeobox A5)
- HSPA6 (heat shock protein family A (Hsp70) member 6)
- KPNA2 (karyopherin subunit alpha 2)
- KRT7 (keratin 7)
- KYNU (kynureninase)
- MAT2A (methionine adenosyltransferase 2A)
- MYC (MYC proto-oncogene, bHLH transcription factor)
- MYH11 (myosin heavy chain 11)
- NACA (nascent polypeptide associated complex subunit alpha)
- NCK1 (NCK adaptor protein 1)
- NFIB (nuclear factor I B)
- NFKBIA (NFKB inhibitor alpha)
- NOP56 (NOP56 ribonucleoprotein)
- NOTCH2NLA (notch 2 N-terminal like A)
- NRIP1 (nuclear receptor interacting protein 1)
- PARP2 (poly(ADP-ribose) polymerase 2)
- PAXBP1 (PAX3 and PAX7 binding protein 1)
- PIK3C2B (phosphatidylinositol-4-phosphate 3-kinase catalytic subunit type 2 beta)
- PIK3R1 (phosphoinositide-3-kinase regulatory subunit 1)
- PLK1 (polo like kinase 1)
- PLK2 (polo like kinase 2)
- POLG2 (DNA polymerase gamma 2, accessory subunit)
- POLR1D (RNA polymerase I and III subunit D)
- PON3 (paraoxonase 3)
- RPL10 (ribosomal protein L10)
- RPL17 (ribosomal protein L17)
- SAMD4A (sterile alpha motif domain containing 4A)
- SERPINB1 (serpin family B member 1)
- SLC11A2 (solute carrier family 11 member 2)
- SMC1A (structural maintenance of chromosomes 1A)
- SOX4 (SRY-box transcription factor 4)
- SPDEF (SAM pointed domain containing ETS transcription factor)
- STX1A (syntaxin 1A)
- SYBU (syntabulin)
- TCERG1 (transcription elongation regulator 1)
- TFPI2 (tissue factor pathway inhibitor 2)
- TIMM9 (translocase of inner mitochondrial membrane 9)
- TSEN2 (tRNA splicing endonuclease subunit 2)
- TSKU (tsukushi, small leucine rich proteoglycan)
- UBE2C (ubiquitin conjugating enzyme E2 C)
- XBP1 (X-box binding protein 1)
- ZNF451 (zinc finger protein 451)
